Gene list: AB-62-TF27_0.1uM
Species: Homo sapiens
Database: Harmonizome dataset NIBR DRUG-seq U2OS MoA Box Gene Expression Profiles
Description: Dose=0.1uM, (2S,4R)-N-[[2-(aminomethyl)-5-chlorophenyl]methyl]-4-[(4-chlorophenyl)methoxy]-1-[(2R)-2-(methanesulfonamido)-4-piperidin-4-ylbutanoyl]pyrrolidine-2-carboxamide (Novartis, 59765374)
Link: https://pubchem.ncbi.nlm.nih.gov/compound/59765374
Set type: drug perturbation
Association: gene-drug perturbation associations by differential expression of gene following drug perturbation
Measurement: gene expression by RNA-seq

Increased expression (8):
- RPLP2 (ribosomal protein lateral stalk subunit P2)
- ATOX1 (antioxidant 1 copper chaperone)
- THOC6 (THO complex subunit 6)
- RPS9 (ribosomal protein S9)
- LGALS3BP (galectin 3 binding protein)
- MANBAL (mannosidase beta like)
- COX7C (cytochrome c oxidase subunit 7C)
- RPS29 (ribosomal protein S29)

Decreased expression (3):
ST6GALNAC4 RAB15 DHRS2
